trapidil-3136
Homo sapiens, Harmonizome dataset CMAP Signatures of Differentially Expressed Genes for Small Molecules

Set type: small molecule perturbation
Association: gene-small molecule associations by differential expression of gene following small molecule perturbation
Measurement: gene expression by microarray

Increased expression (99):
ADGRL1 AFDN ANGPTL2 ANKH ARHGEF12 BCAS3 BMP1 BTRC CA5B CAMK2B CD79B COL10A1 CRELD1 CRY2 CTSZ CXCR3 CYP19A1 DAB2 DDAH1 DDR1-DT DGAT1 DLGAP4 DSTYK EFNA3 ENDOD1
EPHB4 EZR F5 FAS FN1 FOXG1 FOXRED2 FSTL3 GAS6 GDPD3 GLP1R GPM6A HOXA9 HSPA2 HTR4 HYAL1 ICA1 INPP4A KCTD13 KPLCE LILRA5 LILRA6 LRRC23 LRRC49 MEAK7
MID1 MIR600HG MXD4 NALF1 NBL1 NDUFAF5 NR2F2 OLFML2A OR3A3 ORAI2 PBXIP1 PDCD6 PDGFA PDGFB PER1 PFKFB2 PPARD PPP4R4 PRKCE PRPH PRSS53 RBM17 RIMS1 RPL10L RYR2
S100A2 SCUBE3 SLAMF1 SLC24A2 SLC6A13 SPATA2L SRR SWAP70 SYT5 TBXA2R TBXT TENT5C TICAM1 TJAP1 TNKS TTC27 UNC93B1 WTAP YLPM1 YPEL1 ZC3H7B ZNF428 ZNF696 ZNF821

Decreased expression (97):
ABCC2, AHDC1, ALDH8A1, APOBR, ARFGAP1, ATG10, BBOF1, BEND5, BEST1, C1QTNF3, CAMK4, CAPN5, CBR3, CDCP1, CDHR2, CDR2L, CHPF, CLEC2D, CNTN1, CPPED1, CRISPLD2, CROT, CTSV, ENTPD7, EXD3,
EXOSC1, FAAP100, FGF9, FLCN, FLJ21369, FLT4, GAA, GEM, GNRH1, GPR3, H1-6, H2AC13, H4C3, H4C4, HIVEP3, HLA-DMB, HNRNPA3P1, IDI2-AS1, IFT81, IL12B, IL2, IQSEC2, IRF1, LIMD2, LRP2,
MAP3K1, MCPH1, MKRN3, MPZ, MRTFB, MUL1, NAG18, ODF2, PADI1, PDE8B, PDGFRL, PKD2L2, POLH, POM121L2, PPP1R13B, RAB13, RNASEL, RND1, RNF126P1, SEMA3G, SHARPIN, SIRT6, SLC25A23, SLC44A1, SLC67A1,
SMR3A, SPTLC3, ST8SIA4, TAS2R10, TGFBRAP1, TMA16, TMBIM1, TMC5, TMEM120B, TMEM209, TRPV6, TWSG1, UBTD1, USP18, ZFHX3, ZFYVE9, ZIM2, ZKSCAN3, ZNF41, ZNF528, ZNF85, ZNF93
